# IL13RA1

Organism: Homo sapiens
Source: Harmonizome dataset LINCS L1000 CMAP CRISPR Knockout Consensus Signatures
Set type: gene perturbation
Association: gene-gene associations by differential expression of gene A following perturbation of gene B
Measurement: gene expression by L1000 assay

interleukin 13 receptor, alpha 1. The protein encoded by this gene is a subunit of the interleukin 13 receptor. This subunit forms a receptor complex with IL4 receptor alpha, a subunit shared by IL13 and IL4 receptors. This subunit serves as a primary IL13-binding subunit of the IL13 receptor, and may also be a component of IL4 receptors. This protein has been shown to bind tyrosine kinase TYK2, and thus may mediate the signaling processes that lead to the activation of JAK1, STAT3 and STAT6 induced by IL13 and IL4. [provided by RefSeq, Jul 2008] (NCBI Entrez Gene Database, 3597)

Increased expression (250):
KRT19, KRT7, TNFAIP3, CDCA4, SNAP25, MEIS1, OAT, GRB7, AHNAK, COBL, CXCL8, RND3, SATB2, KYNU, CAV1, PLAT, IFI27, SLC1A3, CXCL1, SAT1, ALDH1A2, CES1, SMARCA2, CCNA1, PIP,
PROM1, ZBTB38, NAV3, WT1, DUSP5, ISG20, PLK2, TGM2, GLOD4, INHBA, ATF3, VSNL1, GLUL, PERP, GADD45A, IER5, TNIP1, SLC38A1, MSMB, CCL5, LMO2, KLF6, PALLD, GPNMB, SPAG1,
IRS1, ASRGL1, GREB1, BAG2, MREG, MBD1, GPM6A, FOSB, VLDLR, COG7, SMS, SFRP4, ARL4A, CD83, TPPP3, CDC42EP3, MYO5A, POSTN, TMEM231, ASS1, PTP4A1, PIPOX, NOTCH2, PIR, SYBU,
SPARCL1, DUSP10, HSPH1, CITED2, KANK1, DRC9, IL6R, IL1B, CYP1B1, ABCG2, PSME4, STC1, KLHL24, ANXA1, TRIB2, SPRED2, DST, DUSP2, TSPAN1, YRDC, SPA17, SERPINB8, YPEL5, PHLDA2, RIPK2,
BCHE, MYC, ELOVL2, AQP3, MSLN, SQSTM1, GLCE, CXCL6, RRAGA, TAPBP, TRIM32, SGK1, EYA2, NUDT9, SMURF2, HTATIP2, IFT88, TFAP2C, TFRC, MYB, GAD1, OSR2, TNFRSF25, FN1, P2RX5,
SORBS2, OLFML2A, DAAM1, FEM1C, TCTA, NUP153, PLAAT4, CLGN, ARPC1B, TLK2, CHN1, ZBTB10, CTSD, TDRD7, LPXN, GAS6, HSF2, MFHAS1, TGIF1, PRNP, PPP1R15A, SIK1, APOD, DNAJC6, SNHG32,
TRIP6, LPP, PTGS2, CNN1, NR3C1, IFNGR1, TSPYL5, ABI1, GCLC, ARHGEF3, CCNA2, NMD3, NBN, TFPI2, CALB1, OLFM1, TNFSF10, ME2, PENK, PTPRD, TPBG, EMP3, AHR, BTN2A1, DDX3Y,
LAMC2, NPY1R, USP3, NME5, PTN, NPTN, MYLIP, PUM3, BCAP29, SLC2A3, ENC1, PIERCE1, PHIP, CD9, TUBB6, GLIPR1, MAGEA3, MUC16, HIVEP1, SINHCAF, WFDC2, TARBP1, WDR19, IL1A, PTHLH,
KRAS, MPPED2, LTBP2, PLPPR1, PDE4B, IKBKE, SUSD6, STK26, ERMP1, LRP4, GSDME, VEGFA, MGP, SPON2, STIMATE, HCRT, GALNT14, TCIM, BCL2A1, NCALD, RARRES1, SRPK1, TENT5C, NEU1, CMAHP,
WIF1, GPR137B, ZNHIT6, MED21, KRT15, COTL1, MPDZ, KCTD12, PFKP, PDZK1, IFIT1, CHRDL1, CACNB2, DNAJA1, ANXA2, LEPROT, HOMER3, ACOT9, NFIL3, INSL3, H2BC5, DNAJC10, NXPE3, CA8, BRD2

Decreased expression (250):
SPINK1 JCHAIN DNAJA3 CA2 SSBP2 CXCL14 LYZ H1-0 ID1 WDR7 BLNK SRC CPA3 AURKB SERPINB5 EEF1A2 AKR1B10 PRDX2 LGALS4 ABCC3 HPGD CEACAM5 POLR2I PXMP2 EPHX1
GATM MME MMP2 CPE DUOX2 DPP4 NFATC3 PRSS3 EPB41L4B ANPEP CEACAM6 GNG11 HBB E2F2 PPL CD52 ALOX5 CYB5A IMPA2 SERPINA1 CLC TM4SF4 PAK1 FGB OLFM4
CDA SIRT3 ADRA2A MARCKSL1 TESC FCER1A COQ8A SERPINB9 STXBP2 TNNC1 GNAS TUBA4A LUM F13A1 COX7A1 SPINK5 GALNT6 SLCO4A1 CD40 LCP1 CXCL12 ADIRF MMD APOH STK39
CYTL1 HSPG2 MNDA PTK2 PAFAH1B1 NID1 MGAM HYOU1 TFF2 ALB RGS5 MZB1 PMM2 TCL1A ALDOA HK2 SOX9 IVL DLK1 SPRR1B ID3 ENG NMU COLEC12 RAB20
TECR COX7B ARSL BANK1 ANXA10 TWIST1 ADH1C CALML3 ETFB PLIN2 SLC16A1 KRT20 PLS3 PDZK1IP1 LST1 GOLM1 HAMP LEF1 EFEMP1 SPP1 ATP9A CSF2RB SPRR1A DCXR NDUFV2
LSM5 CLU NNMT VPREB1 P4HB CRCT1 TLE4 ADIPOR2 AGPAT2 PRKCA TXNL1 VPREB3 TSPAN8 DAPK1 EGLN3 ARNT2 PLXNC1 TGFB1 ALDH2 MUC13 FGG SRP9 CFTR KRT16 TCN1
LSP1 ASF1B HBD PDGFD HNRNPA3 MANSC1 ECM1 PCSK6 LAPTM4B CEACAM1 BIN1 MMP12 ZNF395 NDUFS4 PPBP TMC5 KRT1 FA2H SLURP1 ACTB HSDL2 FABP4 HLA-DMB DNTT DOK4
ATP2A3 GAB2 SLAMF7 TENT4A RXRA NTS GCG PON3 SEC24C PDGFRB PLIN1 MALL CHI3L1 WASHC4 TIMM8B ADIPOQ RAB40B KLK12 KIF13B SLN GNA15 FAM162A ATP5PD F5 POU2AF1
PIK3C2B CD93 ACTA1 TTR S100A12 ATP1A2 AKTIP SLC3A1 DSG3 PLA2G4A CYTIP PF4 NTRK2 NDUFB1 CYFIP2 CYP2C18 COL2A1 NSD2 CD209 ERAP1 PTP4A2 CD19 FUT8 NBEAL2 CYBB
CGA SLC39A4 COX7C SH3BGRL3 COL18A1 NELL1 SST ACAA2 TXNL4A MAZ ADK CEACAM7 ENPP2 RNF128 SDC1 GSTA1 SERF2 PFKL COL3A1 DLGAP4 NRGN CDKN1C PTGIS SPRR2B SNX7

Link: https://ncbi.nlm.nih.gov/gene/3597
